bephenium hydroxynaphthoate
Homo sapiens, DSigDB

Evidence: expression signature from Connectivity Map microarrays

Down in MCF7 cells (1):
- ZNF652 (zinc finger protein 652)

Up in MCF7 cells (1):
- LDHB (lactate dehydrogenase B)
